Organism: Homo sapiens
Source: Enrichr library Old CMAP
Set type: genes differentially expressed after treatment with a drug or compound
Resource: http://www.broadinstitute.org/cmap/

Up-regulated or higher (100):
- ABCD4 (ATP binding cassette subfamily D member 4)
- ADAM22 (ADAM metallopeptidase domain 22)
- ADCY6 (adenylate cyclase 6)
- AKAP12 (A-kinase anchoring protein 12)
- AQP3 (aquaporin 3 (Gill blood group))
- ARHGEF26 (Rho guanine nucleotide exchange factor 26)
- ATP10B (ATPase phospholipid transporting 10B (putative))
- ATP2A3 (ATPase sarcoplasmic/endoplasmic reticulum Ca2+ transporting 3)
- CCR9 (C-C motif chemokine receptor 9)
- CD55 (CD55 molecule (Cromer blood group))
- CD70 (CD70 molecule)
- CDH6 (cadherin 6)
- CEMIP (cell migration inducing hyaluronidase 1)
- CISH (cytokine inducible SH2 containing protein)
- CNGB1 (cyclic nucleotide gated channel subunit beta 1)
- CNR2 (cannabinoid receptor 2)
- COBL (cordon-bleu WH2 repeat protein)
- CSF1R (colony stimulating factor 1 receptor)
- CTH (cystathionine gamma-lyase)
- CTSF (cathepsin F)
- CXCL3 (C-X-C motif chemokine ligand 3)
- CYP2C9 (cytochrome P450 family 2 subfamily C member 9)
- CYP3A4 (cytochrome P450 family 3 subfamily A member 4)
- DESI2 (desumoylating isopeptidase 2)
- DMBT1 (deleted in malignant brain tumors 1)
- DNAJA4 (DnaJ heat shock protein family (Hsp40) member A4)
- DRD2 (dopamine receptor D2)
- EDA (ectodysplasin A)
- ENO3 (enolase 3)
- FBXW10B (F-box and WD repeat domain containing 10B)
- GABRR2 (gamma-aminobutyric acid type A receptor subunit rho2)
- GK (glycerol kinase)
- GPD2 (glycerol-3-phosphate dehydrogenase 2)
- GPRC5A (G protein-coupled receptor class C group 5 member A)
- HCRTR2 (hypocretin receptor 2)
- HMGB3P1 (high mobility group box 3 pseudogene 1)
- IKZF5 (IKAROS family zinc finger 5)
- IL11 (interleukin 11)
- IL33R (interleukin 33 receptor)
- ISG20 (interferon stimulated exonuclease gene 20)
- KAZN (kazrin, periplakin interacting protein)
- KCNA5 (potassium voltage-gated channel subfamily A member 5)
- KCNMA1 (potassium calcium-activated channel subfamily M alpha 1)
- KDM4B (lysine demethylase 4B)
- KIF13A (kinesin family member 13A)
- KIFC3 (kinesin family member C3)
- KMT2D (lysine methyltransferase 2D)
- LARP7 (La ribonucleoprotein 7, transcriptional regulator)
- LLGL1 (LLGL scribble cell polarity complex component 1)
- LOC92249
- LPAL2 (lipoprotein(a) like 2 (pseudogene))
- LRRC61 (leucine rich repeat containing 61)
- MAP2K7 (mitogen-activated protein kinase kinase 7)
- MAP7 (microtubule associated protein 7)
- MED18 (mediator complex subunit 18)
- MED9 (mediator complex subunit 9)
- MFAP3L (microfibril associated protein 3 like)
- MIA2 (MIA SH3 domain ER export factor 2)
- MRPS18C (mitochondrial ribosomal protein S18C)
- NEB (nebulin)
- NIPAL2 (NIPA like domain containing 2)
- NRF1 (nuclear respiratory factor 1)
- NRP2 (neuropilin 2)
- OSMR (oncostatin M receptor)
- PAPPA2 (pappalysin 2)
- PATJ (PATJ crumbs cell polarity complex component)
- PCDHGA9 (protocadherin gamma subfamily A, 9)
- PELO (pelota mRNA surveillance and ribosome rescue factor)
- PID1 (phosphotyrosine interaction domain containing 1)
- PNMA8A (PNMA family member 8A)
- POFUT1 (protein O-fucosyltransferase 1)
- PPP2R5B (protein phosphatase 2 regulatory subunit B'beta)
- PTGDS (prostaglandin D2 synthase)
- PTHLH (parathyroid hormone like hormone)
- PTPRH (protein tyrosine phosphatase receptor type H)
- S1PR1 (sphingosine-1-phosphate receptor 1)
- SERPINB5 (serpin family B member 5)
- SERPINI2 (serpin family I member 2)
- SIRT6 (sirtuin 6)
- SLC26A3 (solute carrier family 26 member 3)
- SLC2A1 (solute carrier family 2 member 1)
- SLN (sarcolipin)
- SMARCA1 (SNF2 related chromatin remodeling ATPase 1)
- SMOX (spermine oxidase)
- STC1 (stanniocalcin 1)
- TAF1C (TATA-box binding protein associated factor, RNA polymerase I subunit C)
- TAS2R10 (taste 2 receptor member 10)
- TBR1 (T-box brain transcription factor 1)
- TEX261 (testis expressed 261)
- TFPI (tissue factor pathway inhibitor)
- TFPI2 (tissue factor pathway inhibitor 2)
- TIMM50 (translocase of inner mitochondrial membrane 50)
- TRAK1 (trafficking kinesin protein 1)
- TRIO (trio Rho guanine nucleotide exchange factor)
- ULBP1 (UL16 binding protein 1)
- USP5 (ubiquitin specific peptidase 5)
- VAMP2 (vesicle associated membrane protein 2)
- VAV3 (vav guanine nucleotide exchange factor 3)
- VCAN (versican)
- ZNF589 (zinc finger protein 589)

Down-regulated or lower (100):
PTX3, SMA4, CCNA1, PGCKA1, DYRK3, AMIGO2, RPS17P5, ORC3, ATG7, CHMP6, RBM42, COMMD10, F8, TGFBRAP1, ACSL4, GNAZ, PORCN, TAF15, TMEM132A, IL10RB, PANX1, GGPS1, PCSK7, TUT1, CYP20A1,
LIG1, QTRT1, KIAA1549L, MMP1, GBX2, PAQR6, NUDT2, GPS1, RHOBTB1, CIRSR, CYP7B1, TENM4, TM7SF3, POLR2J2, CCN2, MTG1, CCDC68, USP21, TSKU, INF2, NPM3, APOL6, MTHFS, NUPR1, LOC730101,
SUN2, FGF13, ITPKC, HPS6, SCAMP5, MAP3K20, DNAJC7, STAG3L4, TBX3, NUDT11, TMEM156, MINDY3, MUM1, STX17, DDX31, SIGLEC15, PTGER2, CMKLR2, VASH2, POMT1, TTI2, TBC1D10B, RANGAP1, DYNC1I1, PHC1,
TRAIP, GLCE, RMND1, ZBTB48, KIRREL1, MECR, BICRA, ROGDI, MAPK3, APLP1, PHLDA3, VPS33A, KATNIP, PTBP2, BCKDHA, SLC2A6, DDX60, BDNF, LOC100288941, JCAD, SESN1, NDE1, EFNA3, NXPE3, PLAC8

Set: corbadrine-5854
